Ivermectin-7.5 mg/kg in CMC-Rat-Liver-1d
Rattus norvegicus, Enrichr library DrugMatrix

Set type: genes differentially expressed in rat or human cells and tissues after a compound
Resource: https://ntp.niehs.nih.gov/drugmatrix/

Up-regulated or higher (323):
Gcgr, Ppdpf, Adi1, Prph, Park7, Khk, Hebp1, Serpina11, Hrg, Cops6, Auh, Clta, Atp5mf, Lipc, Rpl39, Uqcrc2, Atp5f1d, Vtn, Rps11, Ppm1a, Tpsb2, Rpl10, Plg, Vkorc1, Proc,
Pdlim1, Atp5po, Gjb1, Insig2, Rpl35a, Unc5a, Abcc6, Rpsa, C1s, Pdcd6, Gckr, Pts, Ninj1, Gnmt, Prodh1, Ifi35, Psme1, Slc6a13, Masp2, UGT1A6, Ypel3, Hhex, Hsd17b12, Anapc11, Gamt,
Osgin1, Ggh, Chkb, Abtb1, Wbp1l, Asgr1, Sigmar1, Mif, Hikeshi, Atp5mc1, Ran, Rack1, Nlrp6, CES5, Gc, Cth, Cyb5a, Cox7b, Anpep, Gnpnat1, Acy1, P4hb, Ahcy, Nit2, Slc10a1,
Slc16a1, Cbs, Adora3, Baat, Hypk, Serpina3c, Sod2, Slc22a7, Wfdc2, Cela1, Bsg, Ndufb8, Stmp1, Uqcrh, Cfl1, Tmem205, C5h1orf174, Psmb4, Mpc1, Ybx1, Fbxw5, Ftcd, Acp2, Sds, C3,
Pxmp2, Lamtor4, Rps7-ps20, Timm10, Prdx4, Inmt, Cyp2c22, Vegfa, Cmc1, Adh1c, Tmem223, Aadat, Ttn, Asgr2, Trir, Orm1, Pcyt2, Selenow, Ethe1, Ces1e, Ivd, Helz2, Cyp2a2, Ppp1ca, Mst1,
Cyp1b1, Fbp1, Hadhb, Ebpl, Smpdl3a, Amacr, Pck1, LOC120101643, Sod1, Selenof, Nubp1, Hpn, Cycs, Etfb, Cisd3, Gprc5c, Nop53, Ndufv2, Rbis, Foxa2, Pbld1, Acaa2, Slc27a2, Eef2, Cope,
Rpl29, Apoe, Ei24, Mrpl14, Ang, Kank1, Sap18, Srsf5, Ndufa3, Ldhal1, Decr1, Jtb, Gsta2, Rdh5, Net1, Smad5, Npc2, Glod5, Map2k5, Selenbp1, Tpt1, Acadm, Dusp2, Timm13, Prelid1,
Ciao2a, Hexa, Ugp2, Rnls, Oaf, Slc25a30, Cd302, Cltc, Htra1, Sdc2, Ndufs6, Nudt16, Psmb9, Hsd17b10, Pdcd6ip, Tst, Rpl6, Commd6, Slpi, Akt2, Id3, Gch1, Serpina3n, Tmbim6, Cyp51,
H2az2, Pdia4, Acp3, Cpn1, Cyp2e1, Exosc4, Zfp36l1, Cyp2f4, Lypla1, Lamtor2, Mag, Hmga2, Ndufa5, Tmem150a, C5h1orf210, Apoa5, Mbl1, Carhsp1, Tnfsf12, Rps20, Suclg1, Gclm, Abcc2, Ugt2b15, Gpat4,
Dnajc3, Mpst, Fgb, Rnf130, Dus1l, Pdia5, Vrk3, Rps17, Hmgcs1, Cd63, Rps10, Macrod1, Adh4, Azgp1, Hp, Slc22a1, Ndufs7, Psme2, Fth1, Atp5f1c, Lrp1, Pold4, Fetub, Rps15, Nr1h3,
Akr1a1, Isca1, Shmt2, Sult2a1, Gchfr, Hao2, Adra2b, Fh, Mrps23, Tmem53, Tmem176a, Arf5, Abcb11, Cyp4f6, Mgat1, Cyp3a18, Nme2, Atp5mc2, Gls2, Os9, Vps4a, Abat, Snrpb, Kat2b, Csrp1,
Sdf2l1, Tarbp2, Mmd2, Rida, Acads, Apoa2, Hsd3b7, Aox1, Lcat, Agpat2, Cd14, Ephx1, Cfi, Col18a1, Eci3, Tsc22d1, Grhpr, Lrp11, Plekhb1, Pabir1, Ppp4r3a, Dcxr, Stard10, Pgrmc1, Serpina3m,
Fahd2a, Tbc1d10a, Cox5a, Agt, Isca2, Glrx3, Pc, Acox2, Nlgn2, Oas1k, Tnf, Itih3, Ca3, Fbxo9, Ak3, Pccb, Ndufs2, Nherf1, Pemt, Mxd4, Cyp3a23-3a1, Ube2l6, Ca5a

Down-regulated or lower (277):
Msmo1, Sar1b, Bckdhb, Cyp2c11, Fcna, HIAT1, Igfbp3, Serpina10, Alcam, Tacr1, Tfrc, Atp5f1a, G0s2, Alb, Glul, Bzw1, SULT1C1, Mrps7, Aadac, Urah, Apcs, G6pc1, Depp1, Fndc3a, Hadh,
Akr1d1, Napa, Ube2z, Sec22b, Fam98a, Cxcl12, Fabp7, Cdc50a, Pxmp4, Glyatl2, Gsta3, Spop, Smpd1, Creld2, Fbxo7, Rcbtb2, Clpx, Tmed7, Yipf5, Acsl4, Hnrnpk, Ube2b, Atp5mc3, A2m, Klf9,
Ldha, Rps8, Lrpap1, Rad23b, Apoa1, Tyrobp, Arl2bp, Pnp, Uba2, Dst, Hspa5, Sec11a, Snw1, Rpl10a, Acadvl, Sub1, Ivns1abp, Egfr, Sec23b, Smim14, Ccni, Sf3b2, Rpl23, Dynll2, Lmbrd1,
Hdip1, Sptbn1, Nr1h4, Slc40a1, Rbp1, Ubl4a, Cmpk1, Tnfrsf9, Manbal, Rnase4, Pfkfb1, Fasn, Ubl3, Eif2s2, Bri3, Popdc2, C13h1orf115, Echs1, Comt, Ndufb5, Psma5, Secisbp2l, Rpl12, Adtrp, Rmnd5a,
Gbe1, Myadm, Mgst1, Pah, Hspe1, Sars1, Spcs3, Rab11a, Gk, Apoc1, Mterf4, Thada, Ccl6, Copa, Upb1, Trappc13, Sert1, Snx3, Ipo7, Rps19, Bkgd, Asic3, Tprg1l, Hprt1, Mtarc2,
Fabp1, Cp, Acat1, Psmg1, Rheb, Rrbp1, Sparc, Pmpca, Gclc, Dgat2, Rps6, Nsdhl, Ddx27, Crot, Timm8a1, Ibsp, Rnf19a, Txn1, Puf60, Pdia3, Acly, Pitpnb, Uso1, S100a16, Serp1,
RGD1563521, St3gal6, Txnip, Hacl1, Cisd1, C18h18orf32, Pigr, Lypla2, Copz1, Psmb3, Kctd6, Mrps16, Pon1, Mrps35, Rpl32, Itpa, Ankrd13c, Sc5d, Zfand6, Cpt1a, Arf4, Coa5, Nupr1, Eif2s1, Canx,
C1qbp, Cyp1a2, Mrfap1, Pkig, Nsun2, Phb2, Pgam1, Prodh2, Adipor2, Emc3, Pfdn1, Magt1, Atp5pb, Mgat3, Acadl, Jade1, Amfr, Aifm1, Cyp7a1, Plpp3, Banf1, Pecr, Hmgn1, Idi1, Fads1,
Flna, C4bpb, Psma6, Adss2, Tcp1, Acsl1, RT1-Da, Hsd17b2, Gck, Plcg1, Mrps12, Cdh17, Nrep, Tspan12, Mrps33, Coa4, Lman1, Mpnd, Usp5, Aldh3a2, Cul3, Arg1, Mmp2, Btf3, Pgap6,
Sf3b3, Sdhb, Ybx3, Serping1, Eif4e2, Stac3, Akr1c14, Ssx2ip, Rps3a, Herpud1, Slco2b1, Manf, Ddc, Npm1, Inhbe, Ppp1r3c, Atp6ap2, Ppp2r1b, RGD1565157, C9, Timm10b, Polg2, Hspa8, Cd74, Usp3,
Pgk1, Mrpl28, Avpr1a, Stt3b, Psma4, Csad, Mtch2, Chordc1, Dhrs1, Havcr1, Rnf10, Use1, Notch2, Perp, Ubqln1, Ces1c, Ccdc47, LOC679725, HSD3B, Tmed10, Cdc42, Ptpa, Selenop, Immt, Tram1,
Tubb4b, Dnajb9
